# GSE131887 5 V 3 DOXYCYCLINE MOUSE

Organism: Mus musculus
Source: Enrichr library RummaGEO DrugPerturbations 2025
Set type: genes differentially expressed after treatment with a drug or compound
Resource: https://rummageo.com/

Up-regulated or higher (1521):
Tbc1d14 Gpn3 Fam163a Rcn2 Ndufb7 Hdac1 Nrg1 Babam2 Exoc6b Nyap2 H3-3A Nelfa Znhit1 Rock2 Numa1 Stmn4 Nos1 Plekha2 Morf4l2 Snrnp48 ZNF839 Vps28 Ttc22 Prokr1 Erp44
Limk1 Hnrnpd Mycbp Samhd1 ZNF483 Lancl2 Lasp1 Atl2 Nbdy Sh3kbp1 Ssc5d Ddx11 Pcdh8 Eid1 Fam131b Dync1li2 Cryba2 Gosr1 P4hb Man1a2 Rab39b Ubr1 Nav1 Cgas Tdg
Tut4 Prpf40b Lime1 Cnih2 Prpsap2 Wfs1 Cyth1 Myt1l C2cd4c Ak5 Qtrt2 Ndfip2 Gria3 Ptges3 Capn9 Zfp1 S100pbp Ism1 Lims1 Rad21 Tia1 Tmem163 Sez6l2 Shoc2 Odc1
Plekhg1 Prdx2 Cmas Stk25 Ficd Aagab Ccnf Irf1 Cadm1 Pde7b Samd5 Ldb1 Mpp3 Nsg1 Hyou1 Cftr Nkain1 Cys1 Arfip1 Hmgb1 Ano3 Dpf2 Actn4 Sptan1 Fmo1
Hdgfl3 Iqck Sec16b Ros1 Rbm12b1 Mylk Cyfip1 Lrrn2 Selenof Adpgk Idh3g Supt20 Akap7 Tex2 St3gal1 Adamts12 Sox8 Hjurp Myo7b Uaca Cltb Sulf2 Casp7 Dpy30 Pnma8a
P2rx1 Crtc1 Pxt1 Flna Ccp110 Add2 Gad2 Suox Ssr2 Scrn3 Slc34a3 Bco1 Ajap1 Stard3nl Dlg4 INS Chgb Sptssa Lrp6 Pnlip Ugt8a Tmem132b D5Ertd579e Aldh4a1 Nudt4
Myc Arc Zfp639 Alcam Nsmce1 Calml4 Slc33a1 Jazf1 Pcbp4 Lsm6 Iyd Ell Zfp93 Dennd10 Sf3b1 Sec16a Fdxr Tmem42 Disp3 Pias3 Maob Pbx1 Zc3hav1l Mapk15 Ankrd54 Pank4
Crip2 Zfp428 Mroh7 Evl Hmgcll1 Lrpap1 Zscan2 Msn Brd3 Tmem263 Ush1c Ttc13 Anp32e Map7 Zfp668 Ncstn Dusp19 Fkbp2 Ypel1 Zfyve16 Gnai1 Chd1l Tnik Prrc1 Fam114a1
Fam133b Nfasc Gcg Tmem237 Matcap1 Fam135b Erlin1 Gbx1 Sorcs1 Thsd7a Pithd1 Tpst1 Gpx3 Trmt1l Gnas Oxtr Rims4 Ssh2 Alkbh1 Vwa1 Oat Slc30a5 Txndc5 Ermp1 Xrcc6
Gopc Sec13 Rtf1 Anxa4 Pycr1 Rbm20 Gpd2 Rprd1a Calm2 Ctdspl2 Zfp326 Rpn2 Nrxn2 Trhde Kif21a Adcy2 Exog Anks1b Map3k13 Hgfac Kif1b Tiam1 Sptbn2 Dcx Arhgap36
Cyrib Cc2d2b Tusc3 Ier3ip1 Tpm1 Sfxn2 Gnaq Eef1a1 Grid2 Narf Tpmt Ube2n Mapk1 Tas1r1 Cdk2ap2 Dstyk Plcxd2 Nxf1 Pafah1b1 Astn1 Dlg5 Slc25a11 Sgms2 Map6 Pnisr
Ube3a Maml1 Nedd4 P4ha3 Pja2 Gng12 Ist1 Thap2 Pde8a Naa38 Zfp207 Cbfb Il15ra Ubfd1 Mettl25b Kcng4 Zcwpw1 Mtss1 Cenpm Copz1 Eci1 Grb14 ZNG1A KIAA1755 Chn1
Pnn Hspa5 Usp12 Sh3bgrl3 Kri1 Pde6a Hadhb Dtx1 Stx16 Adarb2 Ankra2 Mtcp1 Hnrnph1 Tbrg1 Gstz1 Prmt2 Ilf3 Dgki Nectin2 Rab27a Pmf1 Ckap5 Cbx1 Cops4 Surf4
Ngb Selenow Kdm2a Kdm3a Mapre2 Plpp5 Atp9a Pik3r5 Crebl2 Adgb Mob3a Stx12 Fmo2 Sin3a Fhad1 Btbd2 Ccnl2 Ppp1r13b Fosl2 Mapk10 Srp72 Sstr1 Hprt1 Ap3b2 Dnajc6 Rfx3
C1qtnf1 Rfwd3 Peg10 Ndst4 Mamdc4 Arrdc3 Slitrk6 Prmt1 Tbcb Dicer1 Dctn6 Kars1 Rundc3b Ina Mttp Lin7c Vat1l Wnk3 Usp11 Cdhr2 Srsf7 Sec31a Rprd2 Fam135a Nxn
Slc16a9 Slc27a3 Tafazzin Gart Svop Zfp706 Plxdc2 Rrm2b Dtx3l Fev Cstf3 Ndfip1 Tmem87b Lrrtm4 Ccdc30 Gpat4 Cers5 Cep68 Ttbk2 Gmppb Nanos1 Cep135 Pcsk2 Nim1k St7l
Hunk DYNLT2 Rab6a Ttl Scaper Nav3 Tmem86b Plxna3 Igfbpl1 Cpap Tmed10 Cdc42ep4 Dcps Psip1 Haus8 Cpsf6 Calm3 Cfap96 Samd14 Nsmf Smarcc2 Prdm10 Itm2b Foxn1 Cntn3
Smarca1 Neo1 Gnb1 Dnd1 Cfap144 Fgd4 Gsap Unc5d Kdelr3 Slx4ip Map2 Pde4b Psme1 Zfp37 Smpd3 Amph Fam20b Sri Otc Phlpp2 Stt3a Adam23 Rspry1 Socs3 Fbf1
Dapk1 Wdr1 Acvr1c Dnmt1 Golph3l Sp100 Mrpl52 Trh Ppa1 Ccr6 Plcb1 Gas2 Obi1 Btbd3 Psen1 Ptch1 Ddost Sstr3 Usp22 Cep295 Bcl2l15 Mbd4 Rbm47 Traf5 Lmo3
Dck Prdm16 Kcnj3 Plxnd1 Dpp6 Zeb1 Pccb Ascc2 Vkorc1l1 Kcnd1 Fbxo42 Ppp1r9b Pfdn5 Ccl25 Arhgef9 Mtfp1 Kif5c Jpt2 Krtcap2 Zfp445 Uggt1 Hsbp1 Mcfd2 Spata1 Actl6b
Zbtb26 Irak1 Golga3 Enc1 Fam120c Sh3pxd2a Pkd1l1 Elavl1 Cacna2d3 Zfp112 Pcgf3 Acrbp Hnf1a Crhr2 Arfgap3 Luc7l3 Rap1b Nalf1 Unc79 Il18bp Top2b Ptpn12 H2az2 Cndp2 Pigk
Cish Edem2 Gtf2i Cbx5 Ube4b Rbm5 Sugp2 Gpr21 Sct Cby1 Atp8b1 Lypd6 Mical1 Selenos Mrtfb Arhgap24 Pafah1b3 Socs2 Ppme1 Zfp146 Snrnp40 Myl3 Ostn Lysmd3 Tomm7
Tm9sf4 Gpm6a Morf4l1 Fbxo11 Rpl22l1 Xdh Pclaf Pinx1 Taf1a Mprip Aff2 Epb41l1 Papss1 Manf Ppp1r18 Kctd10 Mtf2 Gtf3c5 Setdb1 Pot1a Bok Sstr5 Elovl2 Dnajc21 Kmt5b
TP53BP2 Rlf Emc1 Gpa33 Ippk Atp8b2 As3mt Rangap1 Rabif Krt8 Mlec Glis2 Tbc1d16 Bmal2 Katnal1 Prrc2c Glg1 Smim45 Ybey Ube2r2 Hint1 Elapor1 Rab23 Sec24d Acly
Csad Nipsnap1 Mea1 Appl1 Bcar1 Utp11 Czib Trim13 Golga4 Net1 Rps29 Pdxp Ift25 Rabl3 Sh2b3 Wbp1 Kctd13 Selenoi Homer2 Ccdc138 Rras2 Kdelr2 Mdc1 Btbd1 Cbs
Atp2b2 Ift122 Sumo2 Agk Lgi4 Tvp23a Rnase12 Scfd2 Parp8 Gprin1 Nbr1 Bop1 Dnajc10 Arl16 Pgm3 Srsf4 Txndc12 Tsga10 Sccpdh Dnajc12 Ctnna2 Dcp2 Qtman Nnat Uba5
Apoc3 Ctc1 Fam161b Flrt1 Sar1a Slc2a9 Banf1 Ap2m1 Hmgn2 Ino80 Eef1e1 Efnb3 Matr3 Resp18 Ssr4 Napb Rab9b Castor2 Chfr Ccdc186 Nbeal2 Ccdc184 Selenom Ugdh Slc35e1
Spout1 Arl3 Bhmt2 Zbtb5 Sesn3 Cep131 Rcn3 Selenoh Tmed8 Ttr N4bp1 Cpe Naa10 Sh3bp5l Pcolce2 Cimip2a Pacsin2 Nynrin Ccne2 Syt11 ZNF25 Herc3 Slc26a6 Btrc Akap8l
Chd5 Srp14 Sema6d Lrrc45 Tmsb10 Wdr97 Rsbn1 Zfp786 Ccdc148 Tuba1b Sec61a1 Usp14 Cdkn2c Cdo1 Meltf Ssbp3 Csrp1 Uggt2 Ttc9b Hdac3 Dok4 Ticam1 Scgn Hapln2 Ghrl
Ing2 Cyp4v3 Grb2 Galr3 Creb3l2 Drap1 Tsg101 Ywhag Bace1 Secisbp2l Ufd1 Cstf2 Ppp3cb Adam12 Peli1 Sorcs2 Slc50a1 Trim46 Rprd1b Wrn Cenpt Ikbip Pgap1 Gramd2a Pdia4
Osbp Gpr173 Slc22a15 Fkbp5 XNDC1N Traf7 Prpf4b Poglut1 Exosc10 A1cf Eif5 Ufc1 Ipcef1 Uqcc2 Pdrg1 Yeats4 Gas7 Npnt Kcnj11 Anks4b Prdx4 Ptprf Lyrm2 Cacng4 ZNF7
Cenpx Arsg Per2 Dach2 Setd1b Akap9 Rasgrf2 Ccdc82 Maged2 Zfpm1 Klhl1 Sephs1 Cmip Ddc Tcerg1l Trpm5 Ank Prmt7 Acyp2 Psmb8 Itpr3 Tra2a Prss36 Thoc7 Nfyb
Man2c1 Eif4e3 Map3k14 Smg6 Tceal3 Plcb3 Suv39h2 Ccdc6 F8 Xkr5 Rsrc2 Ttyh3 Tmx1 Ptpa Fam167a Erln Sgpp2 Gabrg1 Appbp2 Ywhab Pgc Rhno1 Nacad Cntln Kif12
Rnf168 Mcrip1 Tmcc3 Plxna2 N4bp2 Pdcd4 Lztfl1 Map2k6 Ogt Tbc1d2b Uap1 ZNF644 Cdhr5 Pde1a Amn1 Nicn1 Prdm2 Pask Pdlim7 Txndc11 Dpysl3 Cttn Mycbp2 Ppp1r2 Edem1
Gng10 Chst11 Cmpk1 Aatk Dctn4 Armcx2 Abcb10 Slc41a2 Phlda3 Rapgef2 Klhl2 Senp7 Rbfox2 Rad51c Pou2f2 Mettl3 Dpagt1 Enpep Fitm2 Nucb2 Tpk1 Nudc Creb3l3 Evpl Hnrnpa1
Inpp5f Trmt44 Slc39a11 Vkorc1 Dido1 Arid3a Emd Hk2 Mpc2 Septin1 Pkhd1 Timeless Efcab7 Casd1 Otop3 Eif1ad Slc7a7 Fam98b Kcnab2 Zeb2 Kat6a Zfp287 Spred1 Zmat1 Tnfrsf21
Srr Wdtc1 Cpa2 Pde9a Lfng Kmt2e Prmt5 Cadps2 Capzb Plk2 Lrch3 Sez6 Snapc3 Cdh19 Slc38a10 Agtpbp1 Uhrf2 Polr3gl Brdt Wbp4 Cep78 Pcbd1 Vwa5b2 Clcn3 Atf6b
Cnpy2 Dlgap5 Dnajc3 Bacc1 Spice1 Clk1 Itpk1 Lmln Poli Ngly1 Ctps1 Hnf4a Apbb1 Kat6b Rnf5 Fam204a Nid1 Ss18l1 Mettl4 Sorbs1 Rplp0 Smap2 Zfp664 Tspan7 Cacnb1
Ska2 Uimc1 Acbd3 Lingo1 Smarca2 Polr2d Rbp4 Pcyox1l Zfp697 Taf9b Tec Ncoa5 Pdia3 Hivep3 Txnip Pxdn Arf4 Fchsd2 Cacng5 Tex14 Gcdh Ctnnbip1 Pdzk1 Rubcn Elp2 Zfta
Tmcc2 Slc16a12 Zfp526 Phf8 Tmem229b Scn9a Syt9 Rgs17 Stau1 Ammecr1 Pqbp1 Rab33b Tmed3 Tet3 Ankle1 Kctd5 Zbed4 Mmd2 Isoc1 Cox18 Ccl27a Col6a6 Ash1l Tpm3 Thra
Rbfox3 Zfp322a Spc24 Stmn1 Acvr1b Adora3 Sesn1 Slc6a5 Arhgap15 Eml1 Cyth4 Dcdc2b Cyp4b1 Cyb5a Fubp1 Sod1 Tmem214 Spin4 Daam1 Pspc1 Ndufb8 Sec23b Fam3a Bcl2l1 Rrm2
Senp8 Olfm1 Emsy Scoc Limk2 Eif2b4 Nmral1 Tmem59l Tbl2 Cdk5r2 Igfbp4 Ust Unc119b Golgb1 Nectin4 Rad18 Dcbld1 Ank3 Dpf1 R3hdm2 Arl13b Fbp1 Sclt1 Gnb2 Supt6
Pdyn Rtl1 Bbs12 Foxo6 Myh10 Myo6 Pold2 Fam53a Eri3 Caml Spcs2 Dbn1 Angptl1 Luc7l Irf2 Pdia6 Cblc Cep170 P4ha1 Hr Hspa2 Klhl9 Prr12 Nvl Mgat2
Acsl5 Ccnj Galnt9 Btbd8 Mxd4 Dnajc18 Celsr1 Itgb8 Thyn1 Gadd45b Ambra1 Hmg20a Lsm7 Rassf7 Ssr3 Klhl23 Chtf18 Rnf14 Ppat ZNF324 Rcbtb2 Pomgnt1 Shc4 Ern1 Mbl2
Bend7 Ggta1 Tub Plek Grk2 Vopp1 Mia2 Ivns1abp Slx4 Psmb10 Wnk1 Mpg Ddx31 Cep41 Camsap1 Slc25a25 Ppfia2 Polr2a Dnajb6 Skil Stag2 Rnpc3 Pick1 Gle1 Mxi1
Pdia5 Usp49 Gorasp2 Slc15a2 Rbfox1 Nkiras1 Etv1 Hmgb3 Socs7 Rsf1 Fkbp9 Kif2a Casp3 Tmem167b Ntng1 Sbk1 Marcks Ift38 Gria4 P2ry12 Frrs1l Atp2b1 Golm2 Ift57 Mmaa
Msx1 Med13 Dach1 Rgs4 Cops5 Tagln2 Pde1c Slit3 Barhl1 Sdf4 Tnfaip8l1 Cdh8 Cntn2 Thap11 Nrdc Ankrd17 Spa17 Armh3 Rcc1 H6pd Tdp1 Hmgxb4 Dusp10 Pycr3 Derl3
Tut7 Nrn1 Abhd16a Arhgef15 Scaf4 Cep72 Bend6 Tmtc4 Efnb1 Kansl1 Fndc3a Skp2 Zfyve21 Haus5 Tfe3 Zmym4 Ttc3 Ezh1 Dgkb Sec62 Ppip5k2 Nsg2 Cask B3galnt1 Xbp1
Mmp24 Ell2 Slc35f3 Tmed7 LOC728392 Brd7 Slc35b1 Usp18 Tnrc6a Mbtps1 Angel2 Bicd1 Ifi44l Rnd3 Map7d2 Hsp90ab1 Hp1bp3 Bbs4 Mdp1 Ndufa13 Sf3b2 Pfkfb3 Fam151a Nt5c3 Klhdc10
Cflar Phyhipl Dync1i2 Sdc3 Sun1 Nap1l4 Nenf Zcchc18 Slc16a6 Samd1 Dip2b Pdxdc1 Sertad4 Gipr Sin3b Dnajb4 Plxnb1 Mboat1 ZNF236 Usp4 R3hdm4 Plec Dtymk Med22 Cep350
Zbtb7c Hid1 Taok2 Itgb1 Akirin2 Ccdc112 Gfpt1 Dnai1 Bag1 Xrn2 Prdm15 Dlst Csk Maged1 Pdcl3 Meaf6 Fabp5 Hapln1 Igf2 Cnot6 Nek7 Antkmt Suds3 Pofut2 Slc9a1
Zfp638 Bfar Asb4 Lman1 Umps Rnf169 Mad1l1 Coq6 Col11a2 ZNF174 Tet1 Ppp2r2c Prkag2 U2af2 Dnase1l2 Fmnl2 Spats2 Kcns2 Os9 Gpr158 Ccdc110 Exoc7 Nptx2 Pus7 Slc39a10
Med14 Mrps10 Sox4 Tubb4b Ankrd37 Ganab Gtpbp6 Nup155 Ddx39b Ppp2r2b Pcbd2 Tubb4a Rasgef1c Il6st Mia3 Fem1b Fam193a Hey1 Safb2 Upf3b Copg1 Fmo4 St8sia3 Efcab3 Neto1
Spryd3 Prkaa1 Rap2a Erc1 Klb Akr1a1 Cdr2 Ambp Usp42 Senp1 Cfap43 Jarid2 Sh2b2 Unc5c Abcg2 Rab5b Metap1 Acin1 Cdh23 Igsf1 Dnajb9 Eef1b2 Pim2 Mthfd1l Mettl16
Vps4a Spast Tm2d2 Mgat3 Cthrc1 Fubp3 ZNF395 Uba1 Macroh2a2 Snu13 Ggct Fut8 Nhlrc2 Nfya Vezt Atad2b Jam3 Camsap2 Endov B3gnt3 Add1 Rnf112 Ywhae Myo15b Bhlha15
Armc2 Dars1 Zfp821 Med12 Ccdc40 Uso1 Ap1ar Aak1 H13 Lxn Slc37a4 Usp10 Grik3 Drc8 Ptma Rnf145 Mphosph9 Pde3b Rassf1 Synj2 Fgfr4 Smim24 Ndufb11 Ahcy Impa1
Abca13 Erp29 Gripap1 Fus Klhl7 Tardbp Recql5 Eml4 Dmbx1 Cdk17 Alg2 Sdf2l1 Tmem39a Snx24 Smad3 Dennd5b Ei24 Chrm3 Sec22b Tmem219 Ctnnd1 Rgs9 Ece1 Cntnap2 Ahi1
Ddx6 Neto2 Eif4g3 Gpr180 Slc25a53 Deptor Gadd45g Cblb Dennd2a Wdr83os Rpl12 Sra1 Ndnf Scyl2 Ttll3 Abhd17c Rbbp7 C2cd5 Kansl2 Spaca9 Ffar4 Akr1d1 Chid1 Simc1 Dctn1
Kirrel2 ZNF251 Mov10 Gtf2h5 Pde10a Scn3b Isl1 Selenon Suv39h1 ZNF292 Amz2 Tsnax Plk4 Trabd Trappc11 Cyren Fbxo21 Frmd3 Wsb1 Rasl11a Tdrkh Gnat2 Fgfr2 Ssr1 Scp2
Colgalt1 Acot7 Klhl42 ZNF449 Ctcf Sgcb Camkk2 Ccdc137 Adck5 Hnrnpr Dennd6a Rpl11 Dop1b Eif4a3 Clk4 Gli2 Cenpc1 Copa Spns1 Drc4 Trim9 Fam107b Chst8 Gpsm1 Nin
Septin10 Gpx1 Plat Exo5 Tceanc Dut Mdm4 Hspa13 C2cd3 E2f2 Stk39 Tmem67 Itga6 Gtpbp1 Tpd52 Prodh2 Ptbp3 Tmem258

Down-regulated or lower (1073):
Homer3, Pmepa1, Slc35d3, Rab31, Coprs, Fcsk, Naga, Lsr, Trpm7, Gpt2, Snx21, Tmc7, Gpr137b, Gnptg, Hbegf, Barx2, Mrpl36, Il1r1, Tcf24, Eml5, Gapdh, Ctsd, Pstpip2, Nfat5, Boc,
Kif26a, Catsperd, Pwwp2b, Prpsap1, Kctd19, Rnh1, Tcirg1, Misp3, Pax4, Casp9, Reln, Tppp, Slc22a23, Brip1, Slc25a15, Phlda1, Cldn1, Rae1, Bltp3a, Flcn, Kcnc3, Esyt1, Ntm, Tesk1, Rab11b,
Cnppd1, Oplah, Ifngr2, Jph3, Bex4, Hbs1l, Rpp25, Gpr63, Psph, Mospd1, Arhgef12, Oxr1, Trio, Ppm1e, Rragd, Ifi30, Aldh2, Insm1, Ky, Abtb3, Magi2, Mafk, Arhgef6, Uqcr10, Nit2,
Amdhd2, Tbc1d2, Sez6l, Med17, Prxl2b, Hexa, Dcp1a, Serinc3, Slc6a8, Prkg1, Pole4, Urod, Tbc1d8, Gstt1, Aloxe3, Wdr7, Slx9, Ctsa, Asap1, Sh3bp1, Epha4, Taf2, Setd1a, Tmem256, Man2b1,
Ildr2, Lrrc7, Cnn3, Dnai2, Mysm1, WASHC2C, Coro1b, Ppp1r10, Fam171b, Zbtb47, Tbc1d20, Lacc1, Mreg, Retreg3, Nuak2, Enpp3, Ppif, Lemd2, Peli3, Zbtb7b, Kif1c, Foxp1, Lrg1, Hmgcr, Cep43,
Serf2, Jcad, Rab7, Smim30, Elovl1, Hipk3, Spns1, Smcr8, Perp, Arsk, Tent2, Ube2q1, Atp11a, Cracd, Lhx2, Xylb, Zfand5, Ak2, Ralgapa2, Zdhhc22, Sel1l3, Blnk, Ap1b1, Eya1, Ltbr,
Rbp3, Creg1, Bpnt1, Ptgr1, Pcsk9, Hexb, Rassf2, Commd9, Sh3bgrl2, Epb41, Ror1, Tex15, Cd63, Tollip, Slc44a1, Cables1, Smim20, Coro7, Bcor, Abcg8, Marchf5, Egr3, Nqo1, Fnip1, Rragc,
Dsg2, Abtb1, Pias4, Mfsd1, Atp6v0d1, Yod1, Rnf182, Crat, Mapk12, Abcb6, Rsad2, Aifm2, Esrrg, Rara, Manba, Cib1, Sema6a, Arl2, Thbd, Gcnt4, Lamp5, Il1r2, Adamtsl5, Mien1, Alkbh3,
Skap1, Slc9a2, Pcdha12, Cers1, Fads1, Mfn2, Rimbp2, Ppp1r3d, Slf2, Nr1h2, Galnt4, Cxxc4, Lrrc58, Btg1, Minpp1, Cnot9, Slc7a14, Rela, Dpp7, Tspo, Acaca, Cerk, Rbm38, Cenpb, Qpct,
Iah1, Dctn2, Fads6, Wdfy1, Slc14a2, Tsc22d2, Atp6v1a, Slc2a6, H6pd, Slc7a3, Slc7a2, Pdlim4, Podxl2, Cpm, Lrp5, Adcy1, Msmo1, Sepsecs, Ppm1l, St8sia1, Renbp, Spg11, Fbxo44, Tex264, Trmt1, P2ry1,
Got2, Cox5a, Islr2, Srf, Ift46, Acss2, Iapp, Slc20a1, Dlg3, Trnp1, Abhd6, Snx31, App, Arsa, Hmgcs1, Tcn2, Mtor, Gramd1c, Slc1a5, Lonp1, Slc35f6, Mindy2, Ldlr, Sc5d, Rreb1,
Slc25a44, Ralb, Dhcr24, Sgta, Mettl27, Tead3, Cnot6l, Cntrob, Paxip1, Helz2, Zfp503, Sytl4, Impa2, Pdzrn4, Hhip, Pex5l, Septin3, Itgb1bp1, Tacc2, Nab1, Tlr2, Slco4a1, Il4ra, Acsf2, Hps3,
Mrpl37, Dusp3, Irf9, Snx8, Got1, Prkcd, Rmc1, Cbln2, Baiap2l1, Avil, Mfsd11, Ccdc22, Dock2, Nsdhl, Galm, Pcdhac1, Slc38a4, Pdp2, Ldlrad3, Ano9, Nacc1, Snca, Atp1b3, Ppp1r1a, Phlpp1,
Uqcrfs1, Cox4i1, Mgat4b, Dpep1, P3h2, Farp1, Tmem86a, Slc44a3, Chrd, Cept1, Rab17, Dffb, Camk1d, Adi1, Rasgef1a, Rab3gap1, ADH1C, Arhgap32, Klf6, Akt1s1, G6pc2, Snap91, Cd24a, Tfrc, Rmnd5b,
Mcoln1, Sqstm1, Grina, Atrnl1, Prickle2, Apoo, Cobll1, Rell2, Kif3b, Rbm15b, Smlr1, Nrsn1, Med23, Kcnab3, Traf6, Gabarap, Lcp1, Nlrc5, Samd4, Pdcd6ip, Echdc1, Zdhhc14, Pip4p1, Neurod4, Ero1b,
Tsc22d1, Chchd10, Stard7, Galr1, Snx12, Ptp4a3, Slc38a2, Col25a1, Snx25, H1f2, IFI27L2, Ahcyl2, Taar1, Gga2, Gdf11, Hapln4, Ttc9, Kansl1l, Cyp51, Lpin3, Gla, Fyco1, Dtnbp1, Atf5, Prom2,
Asb13, Washc5, Tmem63a, Sorl1, Kit, Uqcrq, Cabcoco1, Atp6v1c1, Asb15, Cacna1c, Prox1, Ccdc91, Cadm4, Qdpr, Nt5c2, Stat6, Aldoc, Svip, Tom1l2, Mims2, Acsl4, Lamp2, Map7d3, Emp2, Phex,
Dcph1, Epb41l5, Bace2, Hmgcl, Stk17b, Atp1a3, Stat5a, Pip4k2c, Retreg2, Avl9, KIAA0930, Pitpnm3, Grid2ip, Inpp4a, Clvs1, Tmem144, Prxl2a, Idh3a, Ttc39b, Idh2, Slc6a17, Pdhx, Nptx1, Fam50a, Tle3,
Ltap1, Lynx1, Tceal5, Sqle, Lactb2, B3gat1, Slc4a5, Tmem185a, Gnl3, Clcn7, Specc1, Mgst1, Adgrl3, Atp6v0e, Aacs, Epha5, Sult4a1, Egfr, Asah1, Arfgef2, Pikfyve, Nfatc1, Hacl1, Rimkla, Aldh1l1,
Ctsl, Clcn6, Slc7a11, Bst2, Kcnip1, Lamtor1, B3galt2, Ccs, Chka, Mroh2a, Alg1, Cngb3, Aup1, Dpp9, Pcdh15, Atp6v1d, Lrrc8e, Fosb, Gmnn, Chic1, Ckb, Plin3, Grn, Slc26a1, Txnrd2,
Ninj1, Cpped1, Sgcz, St3gal5, Hpse, Atp2a2, Sntb2, Camk2g, Stmp1, Neurl1a, Slc25a1, Slc1a2, Itm2a, Rab43, Map1lc3b, Utrn, Pik3r4, Ccdc136, Rnf141, Zfp36, Atp6v0c, Ctdp1, Lpin1, Gdap1l1, Kif1a, Pparg,
Fdps, Diaph2, Dio1, H1f0, Trappc3, Dennd4a, Gipc1, Mroh1, Ghitm, Dzip1, Tanc2, Il1b, Mtnr1b, Retreg1, Cgn, Uvrag, Dnase2a, Vps29, Armcx6, Insig1, Tead1, Commd4, Dmbt1, Fads2, Mfn1,
Trip10, Lcmt2, Mapk4, Ppt1, Stard4, Mthfr, Gba1, Wdr12, Nkiras2, Fhip1a, Stxbp3, Cdc20, Mknk1, Cyp27a1, Manea, Zfp641, Grip2, Atp6v1b2, Cacul1, Rdh13, Tmbim6, Nhp2, Chac1, Wdr81, Dclk3,
Clic4, Irs2, Stxbp2, St8sia5, Vipr2, Slco2a1, Dgka, Tshz1, Lrrc1, Ldhb, Aga, Slc40a1, Sesn2, Gramd2b, Slc4a1, Adgrg1, Pmvk, Pik3r1, Smyd3, Slc6a9, Grk5, Vamp8, Ankrd34c, Vac14, Rev3l,
Nefl, Kmt5a, C1qtnf2, Hs1bp3, Itpkb, Crtc3, Ptrh1, Ubr7, Lhx1, Taf6l, Speg, Zfp518a, Ly6e, Pkn1, Lpcat3, Fnip2, Zfp385c, Cnp, Ddt, Atxn10, Il18rap, Chaf1b, Rap1gap2, Ube2z, Satb1,
C1qbp, Timm8b, Dyrk1a, Fzd6, Slc61a1, Atp6v1h, Sdr39u1, Ptpn21, Lamtor3, Otud7b, Smim1, Mknk2, Irak4, Col4a1, Plk3, Dok5, Plod1, Hsd17b14, Map3k15, Micu1, Hcn2, Gpr162, Ide, Slc38a7, B2m,
Vps11, Ptprm, Thpo, Yif1b, Vps26a, Nqo2, Trpv2, Apoe, Lpl, Pdzrn3, Tsc1, Prob1, Tmem147, Wwp1, Rgs7, Kcnip3, Rfx6, Atp5f1b, Kcnn1, Fam76b, Galc, Fam43a, Fam217b, Slc25a3, Oga,
Cyth3, Tmod2, Borcs6, Reep4, Rufy2, Tacc1, Lss, Grpel2, Ca13, Chkb, Cped1, Cln6, Vdac1, Kcnj10, Ctns, Psme4, Kcnb1, Mpv17l2, Man1c1, Tkt, Rnf213, Atxn1, Hebp2, Dab1, Itpr2,
Tlr4, Fabp3, Zyx, Slc25a13, Npas4, Pip5k1a, Acsl3, Rhoq, Atp6v0b, Nmt2, Sgpl1, Akna, Ppp1r15a, Cstb, Sack1g, Cryl1, Map2k5, Arl8b, Shc1, Ppip5k1, Vegfb, Pi4ka, Palld, Atp5mc3, Slc49a4,
Ehhadh, Hsd17b7, pc, Qng1, Il12rb1, Hpgds, Ptpn23, Ap3d1, Extl1, Spg21, Comtd1, Nrp2, Gnpda1, Hdac6, Papss2, Pcyt2, Atp6v1g1, Lifr, Wdr62, Dennd4c, Dclre1a, Degs1, Patj, Six1, Cbr1,
Trp53inp1, Slc12a2, Pag1, Tpi1, Fer1l6, Nkx6-1, Nfib, Slc24a2, Necap2, Slc38a9, Atp6ap2, Dhcr7, Robo2, Lima1, Nup93, Dhx32, Slc4a2, Myo18a, Kcnf1, Jam2, Bloc1s4, Dcaf8, Slc35h1, Popdc1, Tecpr1,
Abhd8, Prag1, Rtp4, Hectd3, Tspan11, Rbp1, Slc25a12, Rad9a, Enpp1, Cln3, Bcr, Rnf152, Coq9, Slmap, Cltc, Cds1, Srgap2, Hmces, Dennd1b, Brca2, Lamp1, Efemp2, Ctsb, Tnr, Fbxo7,
Dip2a, Trib1, Apex1, Gas6, Itprid2, Sgsm3, Dpysl5, Washc1, Aff4, Tmem230, Colgalt2, Elovl6, Ptprr, Sirt2, Wbp1l, Mmel1, Tnfrsf1a, Itgav, Glmp, Zfp704, Myo10, Tpp1, Pik3ca, Rap1gds1, Tnfaip2,
Dym, Atp6v1c2, Npc2, Dlgap1, Drd1, Frrs1, Cpne3, Cplx1, Dnm3, Cc2d1b, Slc7a4, Kcnh2, Hsd17b12, Akap12, Rel, Kif16b, Sord, Tmem192, Plin2, Dock10, Jade2, Pdhb, Whrn, Ucn, Uap1l1,
Snx30, Abhd15, Trp53inp2, Far2, Nr4a1, Ghdc, Polg, Pnrc1, Nudt19, Zdhhc2, Ppargc1a, Ebf1, Celf2, Zfp36l2, Stom, Cuedc2, Cystm1, Rgs7bp, Stard8, Cyfip2, Ddx3x, Slc31a1, Zmynd15, Bex2, Atp6v1e1,
Phactr2, Cabin1, Slc68a1, Dab2ip, Api5, Lyve1, Ripk1, Kcnmb2, Lnx2, Tspan15, Scrn1, Vps18, Rhod, Abhd4, Fbxo32, FTL, Cdh6, Tbc1d17, Fuca2, Pdgfrb, Bak1, Ubn1, Rspo1, Tanc1, Tlcd4,
Fn3k, Ube2u, Tom1, Bmp2k, Large1, Cxcl16, Rnf185, Kcp, Gpr155, Cpeb1, Agap3, Card19, Elmo1, Slc25a39, P2rx4, Slc38a6, Tbc1d24, Pten, Pgp, Tmem97, Tmem131l, Acaa2, Klhl32, Slc35b3, Dbi,
Igsf11, Prkdc, Arsb, 4833439L19Rik, Ate1, Actn2, Dhtkd1, Tmem135, Foxa2, Chrna2, Kcnh7, Rhot2, Dnah6, Wdr35, Dvl2, Vps35, Siah2, Ndufa6, Fasn, Hsdl1, Cxcl12, Idi1, Dnttip1, Pax2, Scpep1,
Nefm, Cog7, Pigq, Plcg2, Alpl, Coq10a, Lamtor5, Mif, Nopchap1, Fdft1, Rab34, Dnajc13, Acox1, Vps13c, Stx4a, Rai14, Impact, Prelid1, Pard3, Dusp5, Nrk, Tmod1, Laptm4b, Galnt18, Map3k8,
Esrra, Parva, Diras1, Kcnk16, Get3, Fbxo27, Gprc5c, Stx3, Rps27a, APOBEC3H, Atraid, Bri3, Slc6a15, Usp6nl, Ppm1h, Fhip2b, Pigm, Enpp5, Unc13a, Lrpprc, Hook2, Ripk4, Egr2, Adipoq, Soat1,
Tor3a, Sprtn, Cald1, Cryz, Zbtb42, Slc22a2, Tfdp2, Mmp11, Scnn1b, Stx17, Mtch2, Orai2, Itgb5, Sephs2, Irf7, Gcat, Phyhip, Hadh, Inppl1, Agbl4, Yrdc, Akap1, Mgat5, Zfyve26, Dgke,
Ogdhl, Tmem9b, Napa, Dlat, Cuta, Six4, Atp6ap1, Gns, Ctsz, Pkm, Gdpd5, Acsl6, Nudt12, KIAA1217, Sptbn4, Pphln1, Mecom, Sympk, Pgcka1, Tmem126a, Erich6, Atp6v1f, Ank2, Ppfibp2, Mvd,
Arhgef5, Cdc14b, Tbx3, Noct, Helq, Faxc, Itga3, Wbp2, Ankrd7, Dyrk2, Acadl, Ociad2, Ang, Acot13, Rdh11, Steap3, Mrpl12, Neil2, Rcan2, Yy1, Ush2a

Study: GSE131887
